# NFE2L2 KO MOUSE GSE29632 CREEDSID GENE 2152 UP

Organism: Mus musculus (genes given as human orthologs)
Source: ChEA3 benchmark signatures
Content: genes that go up after a single transcription factor is knocked out, knocked down or overexpressed (GEO study)

Genes (125):
IL20RB, KCNA3, MID2, TIE1, MLLT1, THY1, LTBP4, TCF7, PLEKHO1, MKRN3, GLB1L2, MMP11, CD3D, TRIM32, TEAD2, KIF23, RAG1, EPHB4, SNAI1, MEX3D, CENPL, SLC35C1, AMOTL2, PCDH1, SCAF1,
TRIM68, IFI44, ST6GALNAC5, BCL2L1, MAX, DUSP7, PAQR3, LYVE1, CCR9, RBM45, DAAM2, RFTN1, ITGA6, VEPH1, GOLT1B, AXIN2, PIGN, LGALS3BP, NDST1, PLEKHJ1, LZTFL1, LIMD1, SP2, HYOU1, MTR,
PRND, LSM8, CMA1, NPL, GATA5, TTC6, RNF152, POLR2A, RASIP1, TRIM8, NCKAP1, BCL11B, TBX2, RTKN2, SKIC2, GLP1R, RARA, NRSN2, PFAS, GPBP1L1, CLIP2, ITGA4, SPOCK2, CERCAM, TIPIN,
SMG7, CD8A, AGPAT1, XIST, BAK1, NPNT, CD8B, PPBP, NPHS2, JAG1, NOTCH3, SPACA3, P4HA3, MYO6, DCHS1, ASZ1, HDAC7, PPP1R10, IFIT1, ISG15, ZZEF1, SEC16B, TLCD2, WNT2, SCN3B,
RFX7, FOXM1, FHOD1, PTK7, MRTFA, GSTT1, HSPA1B, HNRNPA3, NOA1, ZNG1A, ST7, LHX6, CHD3, RNU7-1, CFTR, OPCML, CDH5, RNF125, CTDSP1, CLEC10A, TTYH3, FZD8, CD3G, PXYLP1, C1GALT1
